Silenced gene: COQ9
Species: Homo sapiens
Database: CM4AI KOLF21J CRISPRi Gene Perturbation Atlas, Harmonizome

Up-regulated genes (248):
GIPC3, CYTIP, AQP4, THNSL2, ADCY5, SLC46A1, TICRR, MESP1, CLDN14, CLEC5A, PNPLA1, ATXN7L3B, PLCXD3, PCDHB13, VPREB3, FNDC9, MAP3K6, LOC122526780, RBP4, DNAAF8, PRB2, FOSB, MFAP1, BUB1B-PAK6, KY,
F2R, SFRP4, SUPV3L1, DHODH, LAYN, MROH6, SPAM1, CDK20, ZNF347, IDUA, WDR64, VSX2, CORIN, ADAMTS9, NT5C1B, NOB1, FYN, HK2, NOC3L, ST6GALNAC2, TEKT3, NLRP14, SFXN3, IDO2, ZNF230,
ABCA10, HHEX, GSC2, ZNF843, A3GALT2, CTSK, MNX1, TRPC5OS, CHFR, PNPT1, DUSP6, TM4SF20, ILDR2, MGAM2, AGR2, LANCL3, OR14A16, EIF3CL, PABPN1L, MED12L, MYH13, RAB44, CIAO3, ULBP1, UPK1A,
EMILIN3, NEK7, ARHGAP15, CHAD, MRLN, C3orf38, ZPLD1, PDCL2, B3GNT9, WNT3A, SLC2A3, FETUB, SELPLG, HNRNPDL, H4C12, KRT86, VSIG1, SERF1B, BTNL8, GGN, UPK3BL2, NIPSNAP3B, B3GNT8, RANGAP1, TMEM132E,
TMEM265, ABHD8, MYH15, HAL, ATP5MG, CHRDL2, LRRC36, TMED7, TSPAN8, SLC6A17, PCDHAC2, ZIC4, STRIT1, PIK3C2G, HEPN1, MYL5, HIC1, CBS, PCDHA13, POLR2D, PLGLB1, MDFIC2, TOX3, SPACA1, KLK6,
HPS6, LORICRIN, RCL1, TCN1, COL22A1, OPRM1, HMX2, ZPBP, RNF112, NOTO, MPIG6B, FBXO39, CCDC17, DNAJC15, VEPH1, PLGRKT, F5, ERICH3, UNC13C, KLK4, TMEM164, ZBTB16, FKBP6, SLC22A7, IL5,
PCDHGB7, NEDD1, GMPPA, LTF, LIPA, SNTN, PTGS1, MYF5, SUSD5, STMN1, C2CD4C, RSPH6A, SARNP, RPS15A, RAPGEF6, RMP64, XPO1, ALDH6A1, GPRC6A, GPRC5D, RPS7, DSG1, OIT3, AMPD2, ZNF285,
B3GALT2, EFCAB12, KIAA0040, ADGRE3, ADTRP, ACSL6, MRPL53, SMG8, PLA2G2C, SLC6A19, PCDHGB4, TMC3, SPINK14, OR2AG2, BTBD19, CABCOCO1, ETFB, CEP72, P3R3URF, NGFR, CDYL, MTTP, KL, TRPV3, SLCO1C1,
TRIP6, HCRT, CASC3, MS4A1, RIIAD1, FOXR1, TBC1D10C, PLEKHN1, MLN, CA7, XCR1, IP6K3, BTNL2, ANKRD20A1, TGFB2, SMKR1, TRIM22, GPRASP3, TEX35, TH, CATSPERZ, MYBL2, CTR9, IZUMO1, SPINK2,
CLCNKA, ARHGDIB, ANKRD65, PNMA6F, DRC3, OVOL2, VWA7, IFNE, STX11, TUBB8, GNGT2, KYNU, PATE1, CDT1, YIPF7, RPH3A, UGGT2, AKAP3, PARS2, CEP19, PLPP4, MMP11, TMEM176B
